GSE239688 2 V 1 CANAGLIFLOZIN HUMAN
Homo sapiens, Enrichr library RummaGEO DrugPerturbations 2025

Study: GSE239688
Set type: genes differentially expressed after treatment with a drug or compound
Resource: https://rummageo.com/

Up-regulated or higher (805):
A1CF, AASS, ABCA2, ABCA7, ABCB6, ACACA, ACADSB, ACADVL, ACBD5, ACBD7, ACSM3, ACTMAP, ACTR1B, ACVR2B, ADA2, ADAM22, ADAM7, ADAMTSL4, ADCY6, ADCY8, ADGRB1, ADGRL2, ADM2, ADPGK, ADSS1,
AEN, AFDN, AFF3, AGPAT5, AIF1L, AIMP1, AKAP11, AKAP9, ALDH1L2, ALDH3A2, ALDH6A1, ALPK3, AMOT, ANGPTL4, ANKH, ANKRA2, ANKRD24, AP1AR, AP1M2, AP1S1, AP3B2, APLN, APTX, AQP3, AREG,
ARFGEF3, ARHGAP20, ARHGEF16, ARHGEF39, ARID2, ARVCF, ASIC1, ASMTL, ASNS, ASPHD1, ATAD1, ATP6V0A1, ATP6V1B2, ATP6V1H, ATP8A1, ATPAF1, ATXN7L3B, AVL9, AZGP1, BAZ2A, BBC3, BBS4, BCAT2, BCL11B, BDH1,
BEX2, BICDL1, BICDL2, BLOC1S1, BMF, BPNT2, BRD1, BSN, BSPRY, BTNL9, C12orf57, C1orf210, C2orf68, C5, CABP4, CACNA2D1, CADPS2, CALM3, CAMK2D, CARD8, CASZ1, CBFA2T2, CBX4, CBX5, CBX6,
CCDC125, CCDC28B, CCNB1IP1, CD2AP, CDC42BPG, CDC42EP3, CDC42SE1, CDC50B, CDC73, CDH10, CDH15, CDK10, CDK19, CDKN1B, CDPF1, CDYL2, CELSR3, CEMIP, CENPH, CENPV, CES2, CES3, CFC1, CFHR3, CGN,
CHDH, CHPT1, CHRNA2, CITED2, CKB, CKMT1A, CKMT1B, CLDN3, CLDN7, CLMN, CLN8, CLU, CLVS2, CMAS, CMTM4, CNKSR2, CNOT6L, CNST, CNTFR, COBL, COL9A3, COQ8A, COX5A, COX7A2, CPE,
CPLX2, CPNE7, CPSF4, CPT2, CRACD, CRACR2B, CRAT, CRB3, CREB3L4, CSAG1, CSAG3, CSRNP2, CTAG2, CTDSPL, CTNNA1, CUEDC2, CXADR, CXCL16, CYFIP2, CYP1A1, CYP4V2, DAZAP1, DAZAP2, DCAF11, DCAF12,
DCPS, DCTN6, DDAH1, DDB2, DDI2, DDIT4L, DDX53, DENND1B, DENND4C, DEPTOR, DHRS13, DHTKD1, DHX58, DIRAS1, DMTN, DNAJC22, DNAJC6, DNALI1, DNM1L, DOCK3, DOK4, DOP1A, DOT1L, DUSP16, DUSP8,
DYM, E2F2, ECH1, ECI1, EDEM3, EEF2, EFNA1, EFNA3, EGLN3, EHF, EIF4B, ELAPOR1, ELF3, ELMO3, ELOVL6, ELOVL7, ENPP5, ENTPD2, ENTREP2, EPHA3, EPHA6, EPHA7, EPHX2, EPPK1, EPS8L1,
EPS8L2, ERBB3, ERP44, ESRP1, ESRRA, ETFA, EXOC3L1, FAF1, FAM222B, FAM234B, FAM8A1, FANCF, FAT1, FBXL15, FBXL16, FBXO25, FBXO41, FCHO2, FDFT1, FDXR, FGF11, FGFR3, FGL1, FIG4, FKBP4,
FKBP5, FLOT2, FLRT3, FOLH1, FOXRED1, FRAS1, FUBP1, FXR2, FZD1, FZD5, FZD9, FZR1, GABARAPL2, GABPB2, GABRB3, GAMT, GAREM2, GAS2, GATA2, GC, GCHFR, GDF15, GDNF, GGT7, GHITM,
GIT1, GKN1, GLB1L2, GLS2, GLYAT, GNAQ, GNG4, GNPTAB, GOLT1A, GON4L, GPAT2, GPR158, GPR160, GPR162, GPR35, GRIA2, GRID1, GRIN2D, GSE1, GSR, GSTO2, GTF2A1, GTPBP6, GUCY1A2, HADH,
HAGHL, HBE1, HBQ1, HDAC1, HEXA, HID1, HIP1, HMBOX1, HMG20B, HMGB2, HNRNPA1, HNRNPC, HOMER2, HOOK1, HPN, HRH3, HSD17B11, HSD17B4, HSPA4L, HSPB1, ICA1, ID2, ID3, IDH1, IFI30,
IGF2BP1, IGFBP2, IL1R1, INO80D, INPP5J, IPO9, IQSEC2, IREB2, IRF6, IRS2, IRX5, ISYNA1, IVNS1ABP, JMY, JUP, KBTBD11, KBTBD7, KCNMB4, KDM4B, KDM5A, KDM6B, KIF12, KIF16B, KIF21A, KIFAP3,
KLF7, KLHL9, KLK1, KLK15, KMT5C, KREMEN2, KRT18, KRT8, LAMC1, LARGE2, LDHB, LDHD, LEF1, LETMD1, LHFPL3, LHX9, LIMCH1, LLGL2, LMBR1, LMBRD1, LOC102724560, LONP2, LONRF1, LONRF2, LPGAT1,
LRATD1, LRBA, LRIG1, LRIG3, LRRC51, LRRC8A, LRRN1, LRSAM1, LTA4H, MAGEA1, MAGEA3, MAGEL2, MANBA, MANSC1, MAP3K10, MAP7, MAPK11, MAPK12, MAPK8IP1, MAPK8IP2, MAPT, MARK1, MARVELD3, MAZ, MB,
MCCC1, MCCC2, MCL1, MDK, MDM2, MDM4, MEGF9, MERTK, MEST, METAP2, METTL25B, MIER2, MINDY2, MINDY4, MLF2, MLLT6, MLXIPL, MMAA, MMP15, MMP24, MOAP1, MPZL2, MRPL13, MSH5, MTERF4,
MTUS1, MVP, MXD3, MXI1, MYCL, MYEF2, MYH14, MYO18A, MYO1A, MYO1D, MYO5B, MYO6, MYORG, NAB2, NACA, NAGLU, NANOS3, NAPB, NAPRT, NAPSA, NBEAL2, NBR1, NCAM2, NCR3LG1, NDN,
NDUFA5, NEK9, NELL2, NEMP1, NEO1, NFIB, NIPSNAP1, NIPSNAP3A, NKX1-2, NKX2-1, NKX2-5, NLGN1, NLRP4, NMNAT2, NOP53, NOTCH1, NOTCH3, NPAS1, NPDC1, NPM2, NPNT, NPRL3, NR4A1, NRARP, NRAS,
NRG3, NTPCR, NUCKS1, NUFIP2, NUPR1, NXPH4, OBSCN, ODR4, ONECUT2, OXCT1, P3H4, PACSIN1, PAIP2B, PAPSS1, PARM1, PCCB, PCDHB6, PCK2, PCLO, PDK4, PEG10, PFKM, PHB2, PHF10, PIGS,
PIM3, PKN1, PKP3, PLA2G6, PLEKHB1, PLEKHH1, PLEKHM3, PLPP5, PLPP6, PLXDC2, PLXNB2, PODXL2, POU3F3, POU6F1, PPM1D, PPP1R12B, PPP1R3B, PPP1R9A, PPP2R2A, PPP2R2B, PPP3CA, PRAF2, PRELID1, PRKAR2B, PRLR,
PROM2, PRR13, PRSS16, PRSS8, PRXL2A, PSAT1, PSD4, PTBP3, PTCH1, PTEN, PTK2B, PTMS, PTPN18, PTPRZ1, PXMP2, PXMP4, R3HDM2, RAB11FIP4, RAB17, RAB24, RAB2A, RAB3C, RAD50, RADX, RAP1GAP,
RAPGEF5, RASA4B, RASEF, RBL2, RBM47, RC3H1, RCOR2, REXO5, RFX3, RGL3, RGS2, RHOU, RIMS3, RINL, RNF43, RNPEP, RPL12, RPL17-C18orf32, RPL18, RPL22L1, RPL23, RPL26, RPL27, RPL27A, RPL3,
RPL4, RPL7A, RPLP1, RPP25L, RPS15A, RPS17, RPS18, RPS19, RPS2, RPS20, RPS27L, RPS3A, RPS6, RPS8, RRAGD, RUNDC3B, SACK1F, SACK1G, SAGE1, SAMD11, SCARB2, SCD, SCIN, SCNN1A, SEC11A,
SECISBP2, SEL1L3, SELENBP1, SELENOM, SELENOP, SEMA4G, SEMA6A, SEPTIN3, SERINC5, SESN1, SESTD1, SETBP1, SGK3, SH3BP2, SHMT2, SHPRH, SIGMAR1, SIL1, SINHCAF, SIPA1L2, SLAIN1, SLC13A3, SLC19A2, SLC25A25, SLC25A4,
SLC25A6, SLC27A2, SLC27A3, SLC2A12, SLC39A6, SLC3A2, SLC44A4, SLC47A1, SLC4A10, SLC68A1, SLC6A17, SLC7A2, SLC7A8, SLCO2A1, SLCO5A1, SLFN11, SLITRK1, SLITRK2, SLITRK5, SLPI, SMAD7, SMAD9, SMARCD3, SMIM14, SMIM20,
SMPD3, SMPDL3A, SNAP25, SNAP91, SNCG, SNX22, SOCS4, SORBS2, SOS1, SOX5, SPATA33, SPIRE2, SPOCK2, SPOUT1, SPTBN4, SRCIN1, SREBF2, SRFBP1, SRMS, SRRM3, SRRM4, SSBP2, SSH3, SSX2, SSX2B,
SSX3, STAT3, STIM2, STK39, STMN3, STOM, STX3, STYK1, SUDS3, SUMF2, SYK, SYNE4, SYP, SYT12, SYT17, SYT7, SYTL2, TACC2, TBC1D30, TBC1D4, TBCA, TBPL1, TBX18, TBX3, TC2N,
TCAF1, TCEA3, TDRD5, TERF2IP, TFPI, TIRAP, TJP3, TLCD1, TLE2, TLE3, TLX1, TM7SF2, TMBIM1, TMBIM6, TMED4, TMEM129, TMEM134, TMEM141, TMEM143, TMEM183A, TMEM231, TMEM54, TMEM68, TMOD2, TMT1A,
TNFSF15, TNKS, TNS2, TOB1, TOMM20, TOR1AIP2, TOX3, TP53INP1, TPR, TPRN, TRAF4, TRIM24, TRIM36, TRIM52, TRIT1, TSPAN1, TSPAN14, TSPAN8, TSPOAP1, TSPYL1, TSPYL4, TTC39A, TUB, TUBE1, TUSC3,
TXNRD2, UBE2H, UBE2T, UBN2, UBXN2B, UGT2B10, UNC119B, UNC13A, UNC13B, UQCRC2, USP9Y, VAMP2, VPS13C, VPS36, VSTM2A, WDR17, WDR72, XAGE1A, XKR7, XPC, XPO7, XPR1, YBX2, YBX3, ZBED5,
ZBTB10, ZBTB37, ZBTB39, ZBTB7B, ZBTB8A, ZBTB8B, ZDBF2, ZFP36, ZFP62, ZKSCAN1, ZMAT3, ZNF140, ZNF219, ZNF385A, ZNF385B, ZNF394, ZNF397, ZNF429, ZNF43, ZNF467, ZNF493, ZNF506, ZNF512, ZNF518A, ZNF595,
ZNF608, ZNF704, ZNF728, ZNF789, ZNF891

Down-regulated or lower (1652):
ABCC3, ABCC4, ABCD1, ABCF1, ABHD8, ABI3BP, ABLIM3, ACAA2, ACER3, ACOT7, ACOT9, ACOX1, ACSL3, ACSL4, ACTG1, ACTN1, ACTR2, ACTR3, ACTR5, ADAM8, ADAMTS1, ADAMTS14, ADAMTSL3, ADARB1, ADCY7,
ADGRE5, ADGRF1, ADISSP, ADORA2B, ADPRH, ADRA1D, ADRM1, AFAP1, AFAP1L1, AFMID, AGA, AGAP1, AGPAT2, AGPS, AGRN, AHNAK2, AHR, AJUBA, AK1, AKAP12, AKT3, ALCAM, ALKBH3, ALS2CL, AMIGO2,
AMMECR1L, AMOTL1, AMOTL2, AMPD3, ANKRD13A, ANKRD13C, ANKRD29, ANKRD33B, ANKRD40, ANKRD44, ANLN, ANO1, ANO10, ANOS1, ANTXR1, ANTXR2, ANXA1, ANXA11, ANXA2, ANXA3, ANXA5, ANXA6, ANXA7, AOX1, AP1M1,
AP2A1, AP2A2, AP2B1, AP2M1, AP3M1, APLP2, APMAP, APOBEC3C, APOL6, APP, ARCN1, AREG, ARF1, ARF4, ARFGEF2, ARHGAP11A, ARHGAP22, ARHGAP23, ARHGAP24, ARHGAP27, ARHGAP28, ARHGAP29, ARHGAP31, ARHGDIB, ARHGEF18,
ARHGEF4, ARL4C, ARMC7, ARPC1B, ARPC2, ARPC3, ARSJ, ARTN, ASAP1, ASPH, ASXL1, ATAD3A, ATF5, ATF6, ATG14, ATG16L1, ATG7, ATL1, ATOX1, ATP11A, ATP1A4, ATP2B4, ATP6AP2, ATP6V0E1, ATP6V1D,
ATRN, ATXN7L3, AURKA, AURKAIP1, AXL, AZIN1, B2M, B3GALNT1, B4GALT4, B4GALT5, B4GALT7, BACE2, BAG2, BASP1, BBLN, BCAR3, BCAS2, BCAS3, BCL2A1, BCL2L1, BCL2L12, BHLHE40, BHLHE41, BIN1, BIRC2,
BIRC3, BIRC5, BLCAP, BMAL2, BMS1, BOC, BOD1, BOP1, BPTF, BRD9, BRIP1, BRK1, BUB1, BUB1B, C11orf24, C11orf68, C19orf53, C1D, C1orf174, C1QTNF1, C2CD2, C3, C3orf18, CA5B, CABLES2,
CADPS, CALB1, CALCOCO2, CALM1, CALR, CALU, CAMK1D, CAMK2G, CANT1, CAP1, CAPN1, CAPN2, CAPN5, CARM1, CASP1, CASP4, CASP8, CAV1, CAV2, CBR1, CBR3, CBX1, CCBE1, CCDC107, CCDC47,
CCDC50, CCDC6, CCDC69, CCDC80, CCDC82, CCDC85B, CCDC88A, CCDC93, CCDC9B, CCN3, CCND3, CCNY, CCRL2, CCT5, CD109, CD151, CD40, CD44, CD59, CD68, CD99, CD99L2, CDC27, CDC42BPA, CDC42BPB,
CDC42EP4, CDCA4, CDCA5, CDCA7L, CDCP1, CDH11, CDH2, CDK11B, CDK16, CDKN2B, CDKN3, CDR2L, CDS2, CENPB, CENPI, CENPL, CEP104, CEP112, CEP170, CEP41, CERCAM, CERK, CETN2, CFAP20DC, CFH,
CHCHD1, CHML, CHMP4B, CHN1, CHPF, CHRAC1, CHST11, CHST15, CHURC1-FNTB, CIP2A, CKAP2L, CKAP4, CKAP5, CLASP1, CLASP2, CLCF1, CLCN4, CLDN11, CLDN14, CLINT1, CLMP, CLTB, CLTC, CMIP, CMSS1,
CNN2, CNN3, CNOT10, CNRIP1, COA8, COG1, COL12A1, COL18A1, COL1A1, COL4A2, COL4A6, COL5A1, COLGALT1, COMMD3-BMI1, COMMD5, COPS9, CORO1C, COX7A2L, CPEB4, CPNE1, CPOX, CPSF1, CPTP, CPVL, CPZ,
CREB3L4, CREG2, CREM, CRIM1, CRTAP, CRYBG3, CSDE1, CSF3, CSNK2A2, CSTB, CSTF2T, CTHRC1, CTNNBL1, CTSA, CTSB, CTSC, CTSD, CTSZ, CUEDC1, CUL2, CYBC1, CYLD, CYP1B1, CYP27A1, CYRIB,
DAB2, DAD1, DARS1, DBI, DBN1, DCAF1, DCAF13, DCAF4, DCAF5, DCBLD1, DCBLD2, DDA1, DDOST, DDX60, DECR1, DENND2A, DENND3, DENND5B, DENR, DERL1, DESI2, DGAT1, DGAT2, DHCR24, DHRS3,
DIO3, DLG5, DLGAP3, DLGAP5, DMKN, DNAJB1, DNAJB11, DNAJB6, DNAJC5, DNAJC8, DNAJC9, DNASE2, DNPEP, DNTTIP1, DOCK10, DOCK4, DOCK5, DOP1B, DPAGT1, DPF3, DPP9, DRAP1, DSE, DSEL, DST,
DTD1, DTD2, DTL, DUSP3, DUSP4, DUSP5, DUSP6, DUSP7, DVL1, DYNC1H1, DYNC1I2, DYRK3, E2F3, ECD, ECI2, EEF1D, EFCAB14, EFHD2, EFNB1, EFR3B, EFTUD2, EGFR, EHD1, EHD4, EHHADH,
EIF2AK4, EIF2S1, EIF2S3, EIF3C, EIF3H, EIF4E3, EIF4EBP1, EIF4EBP2, EIF5, EIF6, ELAVL2, ELF4, ELFN2, ELOC, ELOF1, EMC10, EMC2, EMC3, EMC4, EMC7, EML1, EMP1, EMP2, EMP3, ENAH,
ENTPD3, ENTPD6, ENTREP3, ENY2, EPAS1, EPB41L1, EPB41L2, EPB41L3, EPHA2, EPHB6, EPHX1, EPN1, EPS15L1, ERAP1, ERCC3, ERCC6, ERCC6L, ERGIC1, ERGIC3, ERO1A, ERRFI1, ETS1, ETS2, ETV4, ETV5,
EXD2, EXO1, EXOC2, EXOC7, EXT1, EXT2, F2R, FAAP20, FABP5, FADD, FADS2, FAF2, FAM107B, FAM168B, FAM171A1, FAM241B, FAM32A, FAM43A, FAM91A1, FBLIM1, FBLN1, FBN1, FBN2, FBXL19, FBXO11,
FBXO21, FBXO27, FBXO34, FBXO38, FBXW11, FCGRT, FCHO1, FCHSD2, FERMT1, FERMT2, FGD1, FGFBP1, FGFR1, FGFRL1, FHL2, FHOD1, FKBP1A, FLII, FLOT1, FMN1, FMN2, FMNL2, FMNL3, FN1, FNDC3B,
FOSL2, FOXK2, FOXL1, FOXP1, FRMD4A, FRMD6, FSCN1, FST, FSTL1, FTL, FTSJ1, FUCA2, FUT8, FXYD5, FZD2, FZD4, FZD8, G3BP1, GADD45GIP1, GALNT2, GALNT6, GAS2L1, GAS6, GBE1, GBP1,
GBP2, GCNT2, GDNF, GDPD5, GET3, GFUS, GGCX, GIPC1, GIT2, GJD3, GLIS3, GLRX, GLTP, GM2A, GMNN, GMPPA, GNA12, GNAI2, GNAS, GNB1, GNB4, GNB5, GNE, GNG11, GNG2,
GNPDA1, GNPNAT1, GOLGA4, GORASP2, GOSR2, GPAT3, GPATCH8, GPC1, GPD2, GPR153, GPR161, GPR176, GPR39, GPR87, GPRC5A, GPRC5C, GPS1, GPX8, GRB10, GRB2, GRINA, GRK5, GRN, GSDMD, GSDME,
GSN, GSTM3, GUK1, H1-2, H2AJ, H3-3B, H4C15, HAS3, HAUS2, HBEGF, HDAC11, HDAC9, HDDC2, HDGF, HEG1, HERC4, HERC5, HEY1, HGS, HHIPL2, HIF1A, HIPK2, HIVEP3, HLA-A, HLA-B,
HLA-E, HLCS, HM13, HMGA1, HMGA2, HMGB3, HMGXB3, HNRNPA3, HNRNPH3, HOMER3, HOXA11, HOXA9, HPCAL1, HRNR, HSF1, HSP90AA1, HSP90B1, HSPA5, HSPG2, HSPH1, HTATIP2, HTATSF1, HTRA1, HYAL2, ICAM1,
ICE1, ICMT, ID1, IDS, IER2, IER3, IFFO2, IFIT1, IFIT2, IFITM3, IFNAR2, IGF2BP2, IGFBP3, IGFBP5, IKBIP, IKBKE, IL11, IL13RA1, IL17RC, IL23A, IL27RA, IL4R, IL7R, IMPA2, INF2,
INHBA, INHBB, INIP, INPP1, INSIG2, INSYN2B, INTS7, IQGAP1, IQSEC1, IRF1, IRF7, IRS1, ITGA2, ITGA3, ITGA5, ITGA6, ITGB1, ITGB1BP1, ITGB4, ITM2C, ITPR3, ITPRID2, ITPRIP, ITSN1, IWS1,
JAG1, JAK1, JMJD1C, JPT1, KANK2, KANSL3, KAT6B, KCNAB2, KCNG1, KCNH8, KCNMA1, KCTD15, KCTD2, KDELR2, KDELR3, KDM1A, KHDRBS3, KIAA0586, KIAA1549L, KIF13A, KIF14, KIF15, KIF20B, KIF23, KIF3C,
KIF4A, KIF7, KIFC3, KIRREL1, KLC1, KLF10, KLF6, KLHL20, KLHL21, KLHL5, KPNA2, KPNA4, KPNB1, KRT10, KRT19, KRT7, KRT75, KRT83, KTN1, LAMA4, LAMA5, LAMB1, LAMB3, LAMC2, LAMP3,
LAPTM4A, LARP6, LARS1, LDHA, LDLR, LDLRAD3, LDOC1, LGALS1, LGALS3, LGALS3BP, LHFPL2, LHFPL6, LIF, LIX1L, LLGL1, LMAN1, LMAN2, LMAN2L, LMO7, LOC102724428, LOXL1, LOXL2, LPAR1, LPAR2, LPCAT1,
LPCAT4, LPIN2, LPXN, LRATD2, LRFN4, LRP10, LRP12, LRP5, LRRC20, LRRC38, LRRC59, LRRC8E, LRRFIP2, LRRK1, LSG1, LSM12, LTBP1, LUZP1, LY6E, LYPD6, LZTS3, MACF1, MAF1, MAGED1, MAGED2,
MAGI1, MALL, MALT1, MAML2, MAP1B, MAP2K1, MAP3K11, MAP3K14, MAP3K20, MAP3K3, MAP3K4, MAP3K6, MAP3K9, MAP4K4, MAP7D1, MAP7D3, MAPK1IP1L, MAPKAPK2, MAPKAPK3, MAPKBP1, MAPRE1, MARCHF2, MARVELD1, MATN2, MAVS,
MAX, MBOAT1, MBOAT2, MBOAT7, MCAM, MCFD2, MCM8, MCRIP1, MED10, MED12, MED14, MED6, MEGF6, MEIS2, METTL13, MFGE8, MGAT5, MGLL, MGST3, MIB2, MICAL2, MICB, MICOS10-NBL1, MIMS1, MIMS2,
MINK1, MKRN2, MLEC, MLLT11, MLPH, MNAT1, MOGAT1, MOGAT2, MOK, MORC3, MPG, MPRIP, MPZL1, MRAS, MRC2, MRE11, MROH1, MRPL20, MRPS16, MRPS6, MRTFA, MSANTD3, MSH2, MSH6, MSN,
MSRB3, MST1R, MSTO1, MT1X, MT2A, MTCL1, MTDH, MTERF3, MTHFD1, MTNAP1, MXRA7, MYADM, MYBL1, MYBL2, MYCBP2, MYD88, MYDGF, MYL12B, MYL6, MYL9, MYLK, MYO10, MYO1B, MYO1E, MYO5A,
MYO9B, MYOF, MYPN, NAA50, NABP1, NACC1, NAP1L4, NAV3, NBPF1, NBPF26, NCAPG, NCAPG2, NCBP2, NCEH1, NCK2, NCKAP5L, NCOA3, NCOR2, NDST2, NDUFA11, NDUFB9, NDUFS5, NECAP2, NECTIN2, NEDD4L,
NEK1, NEK4, NENF, NES, NFE2L2, NFKBIA, NFKBIE, NFKBIZ, NGEF, NGLY1, NHERF1, NHERF2, NIBAN1, NIN, NIPA1, NME2, NME4, NMI, NMT1, NNMT, NOSIP, NOTCH2, NPAS2, NPC1, NPEPPS,
NPLOC4, NPM1, NQO1, NR1H2, NR2F2, NR3C1, NRBF2, NRBP1, NRDC, NRGN, NRIP1, NRP1, NRP2, NSF, NSFL1C, NSMCE2, NSUN2, NT5DC2, NTAQ1, NTN4, NUAK1, NUMB, NUP85, NUP98, NXPE3,
OAF, OAS3, OBSL1, OCIAD2, OGFR, OPTN, OR2W3, ORAI2, OSBP2, OSBPL10, OSBPL1A, OSBPL6, OSMR, OST4, OXSR1, P3H1, P4HA1, P4HA2, P4HB, PABPC1, PALLD, PALM2AKAP2, PALS1, PANK4, PANX1,
PAPSS2, PARD3, PARG, PARP10, PARP14, PARP4, PARVA, PCNX1, PCYOX1, PDE6D, PDE8A, PDGFD, PDIA3, PDIA4, PDIA5, PDIA6, PDLIM1, PDLIM4, PDLIM7, PDS5B, PDXK, PEA15, PEAK1, PEPD, PER3,
PEX19, PEX2, PFDN1, PFKFB2, PFKP, PFN1, PFN2, PGAM4, PGK1, PGM1, PGM5, PHC2, PHF13, PHF19, PHKA2, PHLDA1, PHLDB2, PI4K2A, PID1, PIGC, PINK1, PIP4K2A, PITPNC1, PKN2, PLAGL1,
PLAT, PLAUR, PLCD3, PLCE1, PLCG1, PLCXD2, PLEC, PLEK2, PLEKHA2, PLEKHB2, PLEKHG5, PLEKHM1, PLIN2, PLIN3, PLIN4, PLK2, PLOD1, PLOD2, PLP2, PLPP6, PLS3, PLXNA1, PML, PNMA1, PNPLA6,
POC1A, PODXL, POFUT1, POFUT2, POLD3, POLR2B, POLR2L, POLR3A, POLR3G, POPDC3, PORCN, POTEF, POU2F2, PPAN-P2RY11, PPARG, PPDPF, PPFIBP1, PPIF, PPIG, PPP1R12A, PPP1R12C, PPP1R2, PPP1R21, PPP2R1A, PPP2R5E,
PPP3CA, PPP3CB, PPP4R1, PPP6R1, PRDM2, PRDX1, PRDX5, PRG2, PRKAR1A, PRKAR1B, PRKCA, PRKCH, PRKCSH, PRKD3, PRKRA, PRMT1, PRNP, PROSER2, PRPF31, PRPF4, PRR11, PRRC2C, PRSS23, PRXL2B, PSEN1,
PSMA5, PSMA6, PSMA7, PSMB8, PSMC5, PSMD1, PSMD10, PSMD12, PSMD14, PSMD2, PSMF1, PSMG2, PTDSS1, PTGFR, PTGS2, PTK2, PTK7, PTPN11, PTPN12, PTPN14, PTPN2, PTPN21, PTPRA, PTPRK, PTPRS,
PTTG1IP, PUF60, PXDN, PXMP2, PYGB, PYGL, QKI, QTRT2, R3HDM1, RAB11FIP5, RAB3B, RAB3GAP1, RAC2, RAD18, RAI1, RAI14, RALB, RALGAPB, RAN, RANBP3, RANBP6, RAP2B, RASA3, RASL11A, RASSF1,
RASSF2, RASSF4, RASSF8, RBBP5, RBFOX2, RBM25, RBMS1, RCAN1, RCN1, RCN3, RECQL5, REEP6, RELN, REPS1, RER1, REXO2, RGMB, RGS10, RGS19, RHOA, RHOBTB3, RHOF, RIC8A, RIN1, RIN2,
RIN3, RIPK2, RIPK4, RNASE3, RND3, RNF114, RNF121, RNF145, RNF181, RNF213, RNMT, ROBO1, ROCK1, ROCK2, RPE65, RPL30, RPL36AL, RPL38, RPL7, RPN2, RPS6KA4, RPS6KA5, RPSA, RPTOR, RRBP1,
RRM2, RRP1B, RSF1, RTEL1, RTF2, RTKN2, RTN4, RTRAF, RUNX3, S100A10, S100A11, S100A13, S100A6, S100A9, SAA2, SACK1D, SACS, SAMD4A, SAMD8, SAMHD1, SAP30BP, SAR1A, SBSN, SCAF1, SCAF4,
SCCPDH, SCN8A, SCRN1, SDC1, SDC4, SDF4, SEC13, SEC14L1, SEC14L2, SEC14L3, SEC22C, SEC23A, SEC24C, SEC31A, SECTM1, SEMA3F, SEMA4B, SEMA4F, SEMA7A, SENP3, SEPTIN10, SEPTIN6, SERPINB6, SERPINB8, SERPINE1,
SERPINE2, SERPINH1, SGCB, SGK1, SH2B3, SH3BGRL3, SH3BP5L, SH3KBP1, SH3RF3, SH3TC2, SHARPIN, SHB, SHC1, SHCBP1, SHISA5, SHISAL1, SHPK, SIDT1, SIM2, SIPA1L1, SIRPA, SIRPB1, SIX1, SIX4, SKA2,
SLC10A3, SLC12A6, SLC16A1, SLC16A14, SLC16A2, SLC16A3, SLC20A1, SLC23A1, SLC25A12, SLC25A16, SLC25A21, SLC25A43, SLC26A2, SLC2A4RG, SLC2A6, SLC35B1, SLC35C1, SLC35E1, SLC35E4, SLC35F2, SLC35F3, SLC37A1, SLC37A2, SLC38A12, SLC39A13,
SLC39A4, SLC39A9, SLC43A1, SLC43A3, SLC49A4, SLC4A7, SLC52A2, SLC8B1, SLC9A7, SLC9D1, SLCO4A1, SLFN5, SLIT2, SLPI, SLTM, SMAD3, SMAD6, SMARCA1, SMC4, SMG8, SMOX, SMPD4, SMTN, SMURF2, SMYD2,
SNAI2, SNAPC1, SND1, SNF8, SNPH, SNRPB2, SNX12, SNX21, SOD2, SORCS2, SORL1, SOWAHC, SP100, SP3, SPAG9, SPATC1L, SPATS2L, SPC25, SPHK1, SPIRE1, SPOCK1, SPRED1, SPRED3, SPRY4, SPSB1,
SPTBN1, SPTLC3, SPTSSB, SQLE, SQOR, SQSTM1, SRC, SRGAP1, SRP68, SRPK1, SRPRA, SSR3, SSU72, ST3GAL2, STAM2, STARD9, STAT1, STAU1, STC1, STC2, STEAP3, STIL, STIMATE, STK10, STK38,
STK4, STRIP2, STS, STT3A, STX2, STXBP1, SUCO, SUGCT, SUMF1, SUMO2, SUPT4H1, SUPV3L1, SUV39H1, SVIL, SWAP70, SYAP1, SYNGAP1, SYNJ2, SYNJ2BP, SYNJ2BP-COX16, SYNPO, SYS1, SZRD1, TACC1, TAGLN2,
TAGLN3, TANC2, TASOR, TBC1D1, TBC1D23, TBC1D25, TBC1D5, TBC1D8, TBL1X, TCEAL9, TCF19, TEAD1, TEAD2, TENM3, TENM4, TERF1, TES, TEX2, TFAM, TFAP2C, TFCP2, TFE3, TFPI2, TGFA, TGFB1,
TGFB2, TGFBR2, TGIF1, TGOLN2, THBS1, THG1L, THSD4, TIMM17B, TIMP1, TIMP2, TIMP4, TIPARP, TIPE1, TJP1, TK1, TLE1, TLK2, TLN1, TLN2, TM2D2, TMA7, TMC6, TMED9, TMEM109, TMEM131,
TMEM184B, TMEM185B, TMEM254, TMEM255B, TMEM39A, TMEM41A, TMEM43, TMEM44, TMEM70, TMEM9, TMPRSS4, TMSB10, TNFAIP2, TNFAIP3, TNFRSF11A, TNFRSF12A, TNFRSF21, TNIP1, TNNC1, TNPO3, TNS3, TNS4, TOLLIP, TOMM34, TOP1,
TOX4, TP53BP1, TP53I3, TPBG, TPD52, TPD52L2, TPGS1, TPM3, TPM4, TPRG1L, TPT1, TPX2, TRAF3, TRAM2, TRAPPC10, TRAPPC3, TRHDE, TRIB2, TRIM25, TRIM37, TRIM44, TRIM58, TRIM6-TRIM34, TRIO, TRIP10,
TRIP12, TRIP6, TRMT6, TRMU, TRPC4AP, TSC22D1, TSEN34, TSLIG3A, TSPAN15, TSPAN4, TSPAN5, TSPYL5, TTC1, TTC27, TTC3, TTC7A, TTC7B, TTL, TTLL11, TTPAL, TTYH3, TUBA1B, TUBA1C, TUBA4A, TUBB,
TUBGCP4, TUBGCP5, TWF2, TWIST2, TXNDC5, TXNL1, TXNRD1, TYK2, TYSND1, UAP1, UBA1, UBASH3B, UBC, UBE2A, UBE2G2, UBE2J2, UBE2L6, UBE2V1, UBE2Z, UBL4A, UBP1, UBTD1, UBTD2, UGGT1, UHRF1,
UNC13D, UNC5D, UPF1, UPP1, UQCRB, URB1, UROD, USB1, USP24, USP4, UTP18, UTRN, UVRAG, UXS1, VAMP3, VANGL1, VCL, VDAC2, VEGFB, VEGFC, VEPH1, VEZF1, VIM, VIRMA, VMA21,
VOPP1, VPS16, VPS26C, VPS28, VPS37B, VPS39, VPS72, VTI1B, WASHC2A, WASHC5, WDFY1, WDHD1, WDR45B, WDR76, WDR82, WDR89, WFS1, WLS, WNT3, WNT5A, WNT7B, WNT9A, WWC3, WWP1, WWTR1,
XKR8, XYLT2, YAP1, YBX1, YES1, YIPF5, YKT6, YWHAB, YY1AP1, ZBTB18, ZBTB2, ZC3H12A, ZC3H12C, ZCCHC24, ZDHHC3, ZDHHC5, ZEB1, ZFHX4, ZFP36L1, ZFYVE1, ZFYVE26, ZMIZ1, ZMYM4, ZNF106, ZNF134,
ZNF175, ZNF185, ZNF217, ZNF248, ZNF251, ZNF281, ZNF319, ZNF35, ZNF365, ZNF385D, ZNF462, ZNF496, ZNF503, ZNF518B, ZNF532, ZNF614, ZNF672, ZNF699, ZNF7, ZNF703, ZNF706, ZNF707, ZNF827, ZNHIT6, ZSWIM8,
ZWINT, ZYX
